Organism: Homo sapiens
Source: Enrichr library LINCS L1000 Chem Pert
Set type: genes differentially expressed after treatment with a drug or compound
Resource: https://clue.io/

Up-regulated or higher (32):
- ADH5 (alcohol dehydrogenase 5 (class III), chi polypeptide)
- ALDOB (aldolase, fructose-bisphosphate B)
- ANKRD12 (ankyrin repeat domain 12)
- AP3D1 (adaptor related protein complex 3 subunit delta 1)
- ASPH (aspartate beta-hydroxylase)
- CCNF (cyclin F)
- CCR9 (C-C motif chemokine receptor 9)
- CD81 (CD81 molecule)
- CDHR1 (cadherin related family member 1)
- CIB2 (calcium and integrin binding family member 2)
- CLN3 (CLN3 lysosomal/endosomal transmembrane protein, battenin)
- DICER1 (dicer 1, ribonuclease III)
- EP300 (EP300 lysine acetyltransferase)
- ERGIC3 (ERGIC and golgi 3)
- ERLIN1 (ER lipid raft associated 1)
- HNRNPA3 (heterogeneous nuclear ribonucleoprotein A3)
- HSP90B1 (heat shock protein 90 beta family member 1)
- HSPH1 (heat shock protein family H (Hsp110) member 1)
- IGHM (immunoglobulin heavy constant mu)
- KLF3-AS1 (KLF3 antisense RNA 1)
- LIMK1 (LIM domain kinase 1)
- MBNL2 (muscleblind like splicing regulator 2)
- PTK2B (protein tyrosine kinase 2 beta)
- SH3BP5 (SH3 domain binding protein 5)
- SMG7-AS1 (SMG7 antisense RNA 1)
- SMNDC1 (survival motor neuron domain containing 1)
- ST18 (ST18 C2H2C-type zinc finger transcription factor)
- SYNGR3 (synaptogyrin 3)
- TMEM258 (transmembrane protein 258)
- USP14 (ubiquitin specific peptidase 14)
- WDR26 (WD repeat domain 26)
- ZNF586 (zinc finger protein 586)

Down-regulated or lower (18):
- ZNF821 (zinc finger protein 821)
- HTR5A (5-hydroxytryptamine receptor 5A)
- NPAS2 (neuronal PAS domain protein 2)
- CSGALNACT2 (chondroitin sulfate N-acetylgalactosaminyltransferase 2)
- AQP1 (aquaporin 1 (Colton blood group))
- DBP (D-box binding PAR bZIP transcription factor)
- PLP1 (proteolipid protein 1)
- REEP4 (receptor accessory protein 4)
- CTNNA1 (catenin alpha 1)
- PLSCR2 (phospholipid scramblase 2)
- COL4A3 (collagen type IV alpha 3 chain)
- TAF6 (TATA-box binding protein associated factor 6)
- IL1R1 (interleukin 1 receptor type 1)
- NQO2 (N-ribosyldihydronicotinamide:quinone dehydrogenase 2)
- ZNF83 (zinc finger protein 83)
- MSX1 (msh homeobox 1)
- CD80 (CD80 molecule)
- KDM4A (lysine demethylase 4A)

Set: CPC012 MCF7 6H-k784-3187-10.0
